Organism: Homo sapiens
Source: Enrichr library LINCS L1000 Chem Pert
Set type: genes differentially expressed after treatment with a drug or compound
Resource: https://clue.io/

Up-regulated or higher (62):
AAK1, ADAM22, ADAM23, ADGRE5, AGFG2, ALPK1, AMBRA1, ANO10, APOE, ATP2B2, ATXN2L, BCAT2, BHMT2, BLVRB, BTG2, BZW1, CARMIL1, CCDC106, CCNB1, CDC40, CEP83, CFAP68, CHN2, COA3, COMMD8,
CROCCP2, CRY2, CYLD, CYP51A1, DDX28, DKK3, DNTTIP2, EDEM3, ELAVL2, EPM2A, ESR1, FJX1, FRZB, FUT9, GABRP, GDF10, GNL3L, GULP1, HCN2, HEBP1, HEMK1, HLF, HLTF, HTR5A, HUS1,
ITGB1BP1, ITPR1, JPT2, KRT5, LDAH, NALF2, NSUN6, PWP1, SKIC2, SLC5A6, STX1A, ZNF329

Down-regulated or lower (73):
- EPB41L1 (erythrocyte membrane protein band 4.1 like 1)
- NCKAP1 (NCK associated protein 1)
- OXCT1 (3-oxoacid CoA-transferase 1)
- E2F4 (E2F transcription factor 4)
- CHML (CHM like Rab escort protein)
- CASP10 (caspase 10)
- TMEM161A (transmembrane protein 161A)
- LOC644450
- CDC42 (cell division cycle 42)
- ARL2BP (ARF like GTPase 2 binding protein)
- CDH2 (cadherin 2)
- NRP1 (neuropilin 1)
- QTGAL (queuosine-tRNA galactosyltransferase)
- CCNC (cyclin C)
- DCTN1 (dynactin subunit 1)
- ACKR4 (atypical chemokine receptor 4)
- MOG (myelin oligodendrocyte glycoprotein)
- ATP6V0E1 (ATPase H+ transporting V0 subunit e1)
- ADCY2 (adenylate cyclase 2)
- TIMM17B (translocase of inner mitochondrial membrane 17B)
- ARTN (artemin)
- H2AC8 (H2A clustered histone 8)
- DR1 (down-regulator of transcription 1)
- AQP1 (aquaporin 1 (Colton blood group))
- NPM1 (nucleophosmin 1)
- FBXW10B (F-box and WD repeat domain containing 10B)
- MYL9 (myosin light chain 9)
- RPN1 (ribophorin I)
- FPGS (folylpolyglutamate synthase)
- ASMT (acetylserotonin O-methyltransferase)
- IFNA2 (interferon alpha 2)
- PTPN12 (protein tyrosine phosphatase non-receptor type 12)
- ARHGAP35 (Rho GTPase activating protein 35)
- IL13RA1 (interleukin 13 receptor subunit alpha 1)
- PPP2R5D (protein phosphatase 2 regulatory subunit B'delta)
- ABCC3 (ATP binding cassette subfamily C member 3)
- CD84 (CD84 molecule)
- DAXX (death domain associated protein)
- COX7A2 (cytochrome c oxidase subunit 7A2)
- XPO6 (exportin 6)
- MAPKBP1 (mitogen-activated protein kinase binding protein 1)
- CDKL5 (cyclin dependent kinase like 5)
- P2RY13 (purinergic receptor P2Y13)
- ATP5MJ (ATP synthase membrane subunit j)
- CDK6 (cyclin dependent kinase 6)
- ACTB (actin beta)
- ARHGAP26 (Rho GTPase activating protein 26)
- HLA-F-AS1 (HLA-F antisense RNA 1)
- BTNL2 (butyrophilin like 2)
- DDR1 (discoidin domain receptor tyrosine kinase 1)
- MEAK7 (MTOR associated protein MEAK7)
- C2CD2 (C2 calcium dependent domain containing 2)
- KLK3 (kallikrein related peptidase 3)
- ATXN7L1 (ataxin 7 like 1)
- ITSN1 (intersectin 1)
- ARID1A (AT-rich interaction domain 1A)
- KRT31 (keratin 31)
- GRN (granulin precursor)
- CYP2D6 (cytochrome P450 family 2 subfamily D member 6 (gene/pseudogene))
- ATOX1 (antioxidant 1 copper chaperone)
- CRB1 (crumbs cell polarity complex component 1)
- PLK1 (polo like kinase 1)
- BCR (BCR activator of RhoGEF and GTPase)
- ARHGAP25 (Rho GTPase activating protein 25)
- CRYGC (crystallin gamma C)
- NPRL3 (NPR3 like, GATOR1 complex subunit)
- CNTLN (centlein)
- PPIA (peptidylprolyl isomerase A)
- APEH (acylaminoacyl-peptide hydrolase)
- CRYGB (crystallin gamma B)
- ADRB3 (adrenoceptor beta 3)
- RAB11FIP2 (RAB11 family interacting protein 2)
- CENPA (centromere protein A)

Set: CPC010 HEPG2 6H-cladribine-10.0
